Organism: Homo sapiens
Source: Harmonizome dataset Tahoe Therapeutics Tahoe 100M Perturbation Atlas
Set type: drug perturbation
Association: gene-drug perturbation associations by differential expression of gene following drug perturbation
Measurement: gene expression by RNA-seq

Increased expression (100):
SDK1 PDE4D AKAP12 NAMPT ITPR1 GPRC5A CDH13 FAM13A PRELID2 VEGFA NAV2 GBE1 EFNA5 GPC6 FN1 SERPINE1 KMT2C TRIO KCNMA1 AGAP1 NGLY1 ITGA2 ZNF292 OS9 USP34
APBB2 FAM20C ENO1 RUNX2 MAML3 GALNT18 EEF2 UBR5 UBA6 PARP8 SMAD3 MEF2A RUNX1 PSD3 MTSS1 ESYT2 HELZ PLOD2 YEATS2 FUT8 B2M PIAS2 CHD1L CDCP1 NBAS
GRB10 CEP250 ZNRF1 PPFIBP1 AMPD3 ADD3 PYGL KTN1 MAGI2 OXR1 ANO6 PDK3 MYH9 P4HA1 VEGFC ASPH CA12 TAS2R14 GNGT1 DOCK5 PCBP2 ANKRD36 HSP90B1 MACF1 LRRC8C
PFKP DTNA RARB DLG1 SLC6A6 SLC41A2 METTL15 KDM2A IGFBP3 PTK2 PKM APP DAB2 TNIP1 SLTM GPAT3 C1GALT1 FHIP1A GYS1 UBE2E2 BBX PTPRR MTR HIVEP3 FBXL13

Decreased expression (100):
GAPDH, CD55, CD44, GLCCI1, PITPNC1, HSPA5, VIM, TMSB10, NTN4, OSMR, ABL2, RBM39, NCOA7, FTL, ARIH1, PALM2AKAP2, MYC, RAP1B, LOX, KYNU, EIF1, RPLP1, TNNC1, KSR1, COXFA4L3,
VCL, SIPA1L1, IL1R1, IER3, TMEM263, RAB1A, GNB1, ZSWIM6, SYAP1, IQGAP1, ZBTB38, FBXO11, CYP1B1, EGR1, NHS, S100A6, SLC38A1, HEG1, EXT1, VRK2, RPLP0, SEMA3A, ERN1, SEC31A, BLZF1,
RPL35A, PTPN12, HDLBP, CCNI, RNF24, BASP1, CALU, RPL32, TM4SF1, GFPT2, CSGALNACT1, OXSR1, BPTF, MT2A, LOC102724023, NEDD4L, GLIPR1, HERC4, BTG1, STC1, AADAC, S100A10, PTMA, ATP2B1, NR3C1,
MARCKS, RPS21, USP15, FNDC3A, EVA1C, ARL6IP1, RPL19, SLC30A7, WASF2, SLC38A2, ANXA2, TXLNG, ARHGAP5, HTRA3, DUSP16, RPS6, RPL23, RAB5A, NLK, ANKRD28, CANX, NFE2L2, COL12A1, CLIC4, GNAS

Gene set: Altretamine_NCI-H1792
Altretamine perturbation in NCI-H1792 cell line (Tahoe Therapeutics)
